Organism: Homo sapiens
Source: Enrichr library LINCS L1000 Chem Pert
Set type: genes differentially expressed after treatment with a drug or compound
Resource: https://clue.io/

Up-regulated or higher (65):
- AAK1 (AP2 associated kinase 1)
- ABCA5 (ATP binding cassette subfamily A member 5)
- ABCA6 (ATP binding cassette subfamily A member 6)
- ABCD3 (ATP binding cassette subfamily D member 3)
- ACTG1 (actin gamma 1)
- ADH5 (alcohol dehydrogenase 5 (class III), chi polypeptide)
- ALDH6A1 (aldehyde dehydrogenase 6 family member A1)
- AOX1 (aldehyde oxidase 1)
- APOE (apolipoprotein E)
- AQP1 (aquaporin 1 (Colton blood group))
- ARHGEF6 (Rac/Cdc42 guanine nucleotide exchange factor 6)
- ARL4A (ARF like GTPase 4A)
- ASRGL1 (asparaginase and isoaspartyl peptidase 1)
- ATG9A (autophagy related 9A)
- ATP1A1 (ATPase Na+/K+ transporting subunit alpha 1)
- ATP5F1D (ATP synthase F1 subunit delta)
- ATXN10 (ataxin 10)
- AURKA (aurora kinase A)
- C11orf71 (chromosome 11 open reading frame 71)
- CACNG5 (calcium voltage-gated channel auxiliary subunit gamma 5)
- CAPN10 (calpain 10)
- CARMIL1 (capping protein regulator and myosin 1 linker 1)
- CCDC22 (CCC complex scaffolding subunit CCDC22)
- CCL18 (C-C motif chemokine ligand 18)
- CCR9 (C-C motif chemokine receptor 9)
- CDC25B (cell division cycle 25B)
- CEP72 (centrosomal protein 72)
- CEP76 (centrosomal protein 76)
- CEP83 (centrosomal protein 83)
- CHRNA4 (cholinergic receptor nicotinic alpha 4 subunit)
- CREB3L1 (cAMP responsive element binding protein 3 like 1)
- CRTC3 (CREB regulated transcription coactivator 3)
- CRY2 (cryptochrome circadian regulator 2)
- DKK3 (dickkopf Wnt signaling pathway inhibitor 3)
- DNAJC9 (DnaJ heat shock protein family (Hsp40) member C9)
- DNTTIP2 (deoxynucleotidyltransferase terminal interacting protein 2)
- DPP3 (dipeptidyl peptidase 3)
- EEF1D (eukaryotic translation elongation factor 1 delta)
- EHD1 (EH domain containing 1)
- EIF4B (eukaryotic translation initiation factor 4B)
- ELAVL1 (ELAV like RNA binding protein 1)
- ELAVL2 (ELAV like RNA binding protein 2)
- ENC1 (ectodermal-neural cortex 1)
- FSTL3 (follistatin like 3)
- GINS3 (GINS complex subunit 3)
- HSD17B11 (hydroxysteroid 17-beta dehydrogenase 11)
- ITGB3BP (integrin subunit beta 3 binding protein)
- KRT12 (keratin 12)
- NFATC3 (nuclear factor of activated T cells 3)
- NFATC4 (nuclear factor of activated T cells 4)
- NOS3 (nitric oxide synthase 3)
- NOSIP (nitric oxide synthase interacting protein)
- NR3C1 (nuclear receptor subfamily 3 group C member 1)
- PHKB (phosphorylase kinase regulatory subunit beta)
- PIGB (phosphatidylinositol glycan anchor biosynthesis class B)
- PPP1CC (protein phosphatase 1 catalytic subunit gamma)
- PRCP (prolylcarboxypeptidase)
- PTPN21 (protein tyrosine phosphatase non-receptor type 21)
- SMYD3 (SET and MYND domain containing 3)
- TACC2 (transforming acidic coiled-coil containing protein 2)
- TRIB3 (tribbles pseudokinase 3)
- TSKU (tsukushi, small leucine rich proteoglycan)
- UGDH (UDP-glucose 6-dehydrogenase)
- VAV3 (vav guanine nucleotide exchange factor 3)
- WASHC3 (WASH complex subunit 3)

Down-regulated or lower (19):
- ACTR5 (actin related protein 5)
- AKT1 (AKT serine/threonine kinase 1)
- ALDOA (aldolase, fructose-bisphosphate A)
- BTBD7 (BTB domain containing 7)
- CBFA2T2 (CBFA2/RUNX1 partner transcriptional co-repressor 2)
- CD4 (CD4 molecule)
- CDC16 (cell division cycle 16)
- CRISP3 (cysteine rich secretory protein 3)
- CRK (CRK proto-oncogene, adaptor protein)
- GYG2 (glycogenin 2)
- IFT81 (intraflagellar transport 81)
- LOC100170939
- LSM14A (LSM14A mRNA processing body assembly factor)
- MAPKAPK2 (MAPK activated protein kinase 2)
- METTL4 (methyltransferase 4, N6-adenosine)
- NR4A3 (nuclear receptor subfamily 4 group A member 3)
- OXCT1 (3-oxoacid CoA-transferase 1)
- RPL39L (ribosomal protein L39 like)
- STAT5B (signal transducer and activator of transcription 5B)

Set: CPC013 PC3 6H-c8273-10.0
